# UBA6

Organism: Homo sapiens
Source: CM4AI KOLF21J CRISPRi Gene Perturbation Atlas, Harmonizome

Up-regulated genes (226):
SLC26A4, NDST4, ANO4, PTGS1, CTNNA2, TEKTL1, IRX5, RGPD4, TESK2, NT5C1A, VCX3A, NRG3, HMX1, ZP1, EPO, SV2C, CNPY4, EIF2S3B, ANKRD33, KANK1, PPM1B, ANKRD34A, PRAM1, INTS1, CDK5R2,
DMRT1, TUBB8, LRCH1, CALHM3, SOAT2, RSPH1, HEPHL1, DCLK3, C5orf63, SBSN, NMUR1, HSPB2, H3C8, EXTL3, SPP2, KLF1, CXCR2, PVALEF, DUSP29, AHCYL2, OR2A12, DMWD, SHC4, OR52H1, CADM4,
SERINC4, ELAVL4, ITGA8, CAV2, SSTR5, CIMIP2B, SLC6A13, MIOX, ALX4, ASIC3, HCLS1, COPZ2, DAPL1, ZNF581, LVRN, H2BC3, NRN1, ZNF843, JAML, FGD4, MEIG1, GABRR2, C7orf33, ACTA2, OXCT2,
GFI1B, C3orf22, ZBTB16, RIN1, TEX53, ZNF648, PCDHGB1, POF1B, BANK1, PPP2R5C, PTPN20, RFX3, NPIPA3, BICD1, IGFL4, NXPH4, ABCC6, TTF2, PNISR, SNX12, GABRD, TPSB2, C2CD4B, HHEX, PITX2,
PKP1, BOLL, SEC14L5, BHLHA15, CXCR6, FBXO5, B3GNT9, IL2RA, GULP1, CTSO, LRRC10B, TRPA1, WNT10B, ANKRD39, FIMP1, PAX3, SRL, BHLHA9, EPCIP, SOWAHB, AIPL1, THRB, LCN12, IL1RAPL2, PARP10,
KL, GATA2, GALNTL5, DSG3, ASB15, FGD2, ARHGEF9, LOC114841035, RAB40AL, FMO1, ZFP64, TMEM132C, PDC, PRRG3, SOX5, MORC1, TOPAZ1, TOLLIP, FBLN7, PTPRZ1, ANK2, S100G, CD86, SHOC2, EMP1,
AKR1C2, SERPINA10, NOP16, TGM2, CTAGE15, C15orf62, ADAM29, ADCY4, RPL3L, TEX19, PHOSPHO1, SDSL, TSSK3, SLC1A5, TRIM49, GYPE, EFNA2, CHADL, SCN3A, VWA7, SSMEM1, EDC3, POLR2G, C18orf63, EPHB1,
CYP1A1, KCNJ8, COL6A5, SLITRK4, ZMAT4, CYP3A4, NPAS4, APELA, AMIGO3, C9orf50, VCAM1, SMIM5, STAG2, PDLIM4, SQOR, UTRN, SLC29A2, AIRE, H1-3, CHKA, H4C14, ASCL1, GPR68, LAMP5, ZC3H11D,
IL19, SPINK5, CXorf58, CCDC42, FAM167B, PPBP, HBZ, ST6GALNAC2, PKHD1L1, MAGEB1, PECAM1, OR4K1, AASS, GALR3, C16orf78, RYBP, IL18R1, CCDC148, CSNK2A2IP, SYTL4, CRX, ZNF532, FGFBP2, ART1, TCF7L2,
ZNF701
